Organism: Homo sapiens
Source: Harmonizome dataset LINCS L1000 CMAP Signatures of Differentially Expressed Genes for Small Molecules
Set type: small molecule perturbation
Association: gene-small molecule associations by differential expression of gene following small molecule perturbation
Measurement: gene expression by L1000 assay

Increased expression (73):
OAS3, OAS1, CD9, DNAJA1, EPS8, DKK1, RETREG1, SERPINH1, ZFPM2, NEAT1, FXR1, IFIT5, HSPA1A, SOX9, ST3GAL5, NT5E, DEPP1, TBC1D4, HSPH1, CDH2, HOXC10, HMOX1, PRAME, MAGEA6, LY6E,
HERC5, SPEN, RPS4Y1, C1QA, C1QB, HERPUD1, IFIT3, KRT23, CELF2, NRN1, RAMP1, HLA-DQA1, HCAR3, JMJD6, 1060P11.3, PLBD1, STC2, CACYBP, IFI6, HSPA8, KCNJ2, RHOB, DNAJB1, MAGEA12, PDZK1IP1,
DNAJB4, MAGEA3, NFAT5, IER5, HSPA6, AGR2, NPR3, RGS1, DDIT4, TTN, CD163, SLC7A11, NOP53, FCGBP, VCAN, POLR1D, HSP90AA1, ATP10B, HSPB1, CCP110, BAG3, DMBT1, BIN1

Decreased expression (77):
- ADRB2 (adrenoceptor beta 2)
- AMIGO2 (adhesion molecule with Ig like domain 2)
- ANXA1 (annexin A1)
- ANXA3 (annexin A3)
- ATP2B1 (ATPase plasma membrane Ca2+ transporting 1)
- BASP1 (brain abundant membrane attached signal protein 1)
- CA12 (carbonic anhydrase 12)
- CADM1 (cell adhesion molecule 1)
- CALML5 (calmodulin like 5)
- CAMK2N1 (calcium/calmodulin dependent protein kinase II inhibitor 1)
- CASP2 (caspase 2)
- CAV1 (caveolin 1)
- CCNB1 (cyclin B1)
- CCND2 (cyclin D2)
- CD24 (CD24 molecule)
- CEACAM6 (CEA cell adhesion molecule 6)
- CEMIP (cell migration inducing hyaluronidase 1)
- CHN1 (chimerin 1)
- CLIC3 (CLIC family member 3)
- COG7 (component of oligomeric golgi complex 7)
- COL4A5 (collagen type IV alpha 5 chain)
- COMP (cartilage oligomeric matrix protein)
- CPE (carboxypeptidase E)
- CRIP2 (cysteine rich protein 2)
- CXCL9 (C-X-C motif chemokine ligand 9)
- CYP1B1 (cytochrome P450 family 1 subfamily B member 1)
- DHRS2 (dehydrogenase/reductase 2)
- DKK3 (dickkopf Wnt signaling pathway inhibitor 3)
- EIF4A1 (eukaryotic translation initiation factor 4A1)
- EIF5A (eukaryotic translation initiation factor 5A)
- F3 (coagulation factor III, tissue factor)
- GAS1 (growth arrest specific 1)
- GATA2 (GATA binding protein 2)
- GOLGA8A (golgin A8 family member A)
- GOLGA8B (golgin A8 family member B)
- HES1 (hes family bHLH transcription factor 1)
- ID2 (inhibitor of DNA binding 2)
- ID3 (inhibitor of DNA binding 3)
- IER3 (immediate early response 3)
- IL1R1 (interleukin 1 receptor type 1)
- INSIG1 (insulin induced gene 1)
- ITGB1BP1 (integrin subunit beta 1 binding protein 1)
- JAG1 (jagged canonical Notch ligand 1)
- KRT14 (keratin 14)
- KRT17 (keratin 17)
- LMO3 (LIM domain only 3)
- LRRC17 (leucine rich repeat containing 17)
- LTF (lactotransferrin)
- LYZ (lysozyme)
- NIBAN1 (niban apoptosis regulator 1)
- NPIPB3 (nuclear pore complex interacting protein family member B3)
- OPN3 (opsin 3)
- PA2G4 (proliferation-associated 2G4)
- PCDH7 (protocadherin 7)
- PEA15 (proliferation and apoptosis adaptor protein 15)
- PLAT (plasminogen activator, tissue type)
- POSTN (periostin)
- PRSS2 (serine protease 2)
- PSMA7 (proteasome 20S subunit alpha 7)
- PTGDS (prostaglandin D2 synthase)
- RARRES2 (retinoic acid receptor responder 2)
- RBP1 (retinol binding protein 1)
- RGS4 (regulator of G protein signaling 4)
- RRS1 (regulator of ribosome synthesis 1)
- S100A9 (S100 calcium binding protein A9)
- SDC1 (syndecan 1)
- SDC2 (syndecan 2)
- SLCO3A1 (solute carrier organic anion transporter family member 3A1)
- SLPI (secretory leukocyte peptidase inhibitor)
- SPON1 (spondin 1)
- TFRC (transferrin receptor)
- TMSB15A (thymosin beta 15A)
- TNC (tenascin C)
- TRIM29 (tripartite motif containing 29)
- VAT1 (vesicle amine transport 1)
- WT1 (WT1 transcription factor)
- ZFP36L2 (ZFP36 like 2 zinc finger CCCH-type)

Gene list: BRD-A39996500_radicicol_SKBR3_3_h_1.11_um
